# CJ-42794

Organism: Homo sapiens
Source: Enrichr library Proteomics Drug Atlas 2023
Set type: proteins whose abundance changes after treatment with a compound
Resource: https://www.nature.com/articles/s41587-022-01539-0

Up-regulated or higher (147):
ABCB6, ACTR3B, ADIRF, AFAP1L1, ALG10B, ALKBH5, ANGPTL4, ARHGEF3, ATG4A, ATP5PF, BBS9, BCLAF3, BDNF, BICRAL, CAMKMT, CCDC32, CDC25B, CEMIP2, CGRRF1, COL6A6, COQ8B, COX5A, CROCC2, CTHRC1, CUTA,
CYBA, CYBC1, DDX11, DIPK1B, DPY30, DPYD, DXO, EMC8, EPOP, EXOSC1, F10, FBXL8, FCHSD1, FIZ1, FMNL1, FN1, GALNT11, GALNT13, GAPDH, GK, GLCCI1, GPATCH11, GPATCH3, GTF2IRD1, H2AZ1,
HECA, HIVEP1, HYPK, IFNAR1, IQCE, ITGB5, JAG2, JPT1, KDM4B, KLHDC10, KLHL20, KMT2B, KMT2E, LZTS1, MBOAT2, MCRIP1, MPC2, MPND, MRPL12, MSX2, MT1F, MYL3, MYO15B, NADK, NAPB,
NDEL1, NEK4, NHSL1, NOL3, NR1D2, NR3C1, NR4A2, NUCB1, OTULINL, PAIP2, PAQR7, PARP9, PBXIP1, PDE7A, PFDN1, PFDN6, PFN1, PIGA, PIP4P1, PLEKHG5, PLIN2, PNPLA2, POLG, PRAME, PYGO2,
RANBP10, RASSF2, RPE, SAMD4A, SCD, SCNM1, SEC14L4, SET, SH3YL1, SIPA1, SLC2A4RG, SLC6A8, SLC75A1, SMARCC2, SMARCD3, SS18, STMN1, STMN2, STOML1, STX16, SYNPO, SYTL1, TACSTD2, TBC1D24, TET2,
TIMM10, TIMM10B, TIMM9, TIPIN, TJP3, TM7SF2, TMSB10, TNK2, TOX2, TPI1, TRMT2B, TTLL4, TTYH3, UBA6, VGLL4, YPEL5, ZC3H13, ZDHHC2, ZGRF1, ZNF165, ZNF174, ZNRF2

Down-regulated or lower (146):
- ABCC5 (ATP binding cassette subfamily C member 5)
- PKHD1L1 (PKHD1 like 1)
- IMMP2L (inner mitochondrial membrane peptidase subunit 2)
- TMX2 (thioredoxin related transmembrane protein 2)
- RETREG2 (reticulophagy regulator family member 2)
- ANK3 (ankyrin 3)
- SARAF (store-operated calcium entry associated regulatory factor)
- SLC23A2 (solute carrier family 23 member 2)
- NDFIP2 (Nedd4 family interacting protein 2)
- YIF1A (Yip1 interacting factor homolog A, membrane trafficking protein)
- ATG2B (autophagy related 2B)
- MFGE8 (milk fat globule EGF and factor V/VIII domain containing)
- TRIM23 (tripartite motif containing 23)
- AZGP1 (alpha-2-glycoprotein 1, zinc-binding)
- XIRP2 (xin actin binding repeat containing 2)
- SIGMAR1 (sigma receptor chaperone 1)
- GPCPD1 (glycerophosphocholine phosphodiesterase 1)
- RND3 (Rho family GTPase 3)
- FBXO17 (F-box protein 17)
- SHC4 (SHC adaptor protein 4)
- COL2A1 (collagen type II alpha 1 chain)
- ITM2C (integral membrane protein 2C)
- SERINC3 (serine incorporator 3)
- RGP1 (RGP1 partner of RAB6A GEF complex)
- DHRS3 (dehydrogenase/reductase 3)
- CCDC112 (coiled-coil domain containing 112)
- MYBL2 (MYB proto-oncogene like 2)
- EPDR1 (ependymin related 1)
- LYST (lysosomal trafficking regulator)
- WDR20 (WD repeat domain 20)
- TTL (tubulin tyrosine ligase)
- ZC4H2 (zinc finger C4H2-type containing)
- FGFR1OP2 (FGFR1 oncogene partner 2)
- WASF3 (WASP family member 3)
- SH3BGRL2 (SH3 domain binding glutamate rich protein like 2)
- BACH2 (BACH transcriptional regulator 2)
- CBY1 (chibby 1, beta catenin antagonist)
- NTN1 (netrin 1)
- OTX1 (orthodenticle homeobox 1)
- LACTB (lactamase beta)
- NPDC1 (neural proliferation, differentiation and control 1)
- CNTRL (centriolin)
- C2CD4C (C2 calcium dependent domain containing 4C)
- FRMPD1 (FERM and PDZ domain containing 1)
- SESN2 (sestrin 2)
- WNT16 (Wnt family member 16)
- HKDC1 (hexokinase domain containing 1)
- SESN1 (sestrin 1)
- SON (SON DNA and RNA binding protein)
- CCAR2 (cell cycle and apoptosis regulator 2)
- FAM219B (family with sequence similarity 219 member B)
- ORMDL1 (ORMDL sphingolipid biosynthesis regulator 1)
- NPHP1 (nephrocystin 1)
- SEMA7A (semaphorin 7A (JohnMiltonHagen blood group))
- SYTL3 (synaptotagmin like 3)
- AZIN1 (antizyme inhibitor 1)
- CAPRIN2 (caprin family member 2)
- PDGFC (platelet derived growth factor C)
- HNF4A (hepatocyte nuclear factor 4 alpha)
- NFKBIL1 (NFKB inhibitor like 1)
- SLC25A14 (solute carrier family 25 member 14)
- RABL2A (RAB, member of RAS oncogene family like 2A)
- RASA4 (RAS p21 protein activator 4)
- AGO3 (argonaute RISC catalytic component 3)
- ITGB8 (integrin subunit beta 8)
- HPX (hemopexin)
- PLCB4 (phospholipase C beta 4)
- SERPINE1 (serpin family E member 1)
- ZBTB5 (zinc finger and BTB domain containing 5)
- SATB1 (SATB homeobox 1)
- ADAM21 (ADAM metallopeptidase domain 21)
- WWP1 (WW domain containing E3 ubiquitin protein ligase 1)
- KALRN (kalirin RhoGEF kinase)
- KIF18B (kinesin family member 18B)
- NFE2L1 (NFE2 like bZIP transcription factor 1)
- LEPROTL1 (leptin receptor overlapping transcript like 1)
- PRNP (prion protein (Kanno blood group))
- IGFBP5 (insulin like growth factor binding protein 5)
- ALG12 (ALG12 alpha-1,6-mannosyltransferase)
- FOXM1 (forkhead box M1)
- NRXN3 (neurexin 3)
- CRIM1 (cysteine rich transmembrane BMP regulator 1)
- SAMD8 (sterile alpha motif domain containing 8)
- SLC38A2 (solute carrier family 38 member 2)
- ZNF397 (zinc finger protein 397)
- CFAP410 (cilia and flagella associated protein 410)
- RASSF5 (Ras association domain family member 5)
- GRK5 (G protein-coupled receptor kinase 5)
- NECAB3 (N-terminal EF-hand calcium binding protein 3)
- SLC35B1 (solute carrier family 35 member B1)
- MED12L (mediator complex subunit 12L)
- RBM23 (RNA binding motif protein 23)
- OSTM1 (osteoclastogenesis associated transmembrane protein 1)
- ESAM (endothelial cell adhesion molecule)
- TRIB3 (tribbles pseudokinase 3)
- ZNF711 (ZFX family zinc finger ZNF711)
- NUBP1 (NUBP iron-sulfur cluster assembly factor 1, cytosolic)
- ZSWIM9 (zinc finger SWIM-type containing 9)
- ARHGEF28 (Rho guanine nucleotide exchange factor 28)
- SDR16C5 (short chain dehydrogenase/reductase family 16C member 5)
- CEP85L (centrosomal protein 85L)
- ARF4 (ARF GTPase 4)
- BHLHA15 (basic helix-loop-helix family member a15)
- SEC11C (SEC11 homolog C, signal peptidase complex subunit)
- DEPDC7 (DEP domain containing 7)
- PRKAA2 (protein kinase AMP-activated catalytic subunit alpha 2)
- CDKN3 (cyclin dependent kinase inhibitor 3)
- HELQ (helicase, POLQ like)
- RGS12 (regulator of G protein signaling 12)
- SPPL2A (signal peptide peptidase like 2A)
- MITD1 (microtubule interacting and trafficking domain containing 1)
- GLMP (glycosylated lysosomal membrane protein)
- TMEM63A (transmembrane protein 63A)
- MYO1G (myosin IG)
- HSBP1 (heat shock factor binding protein 1)
- ZFP1 (ZFP1 zinc finger protein)
- IFI30 (IFI30 lysosomal thiol reductase)
- TNFRSF10B (TNF receptor superfamily member 10b)
- SLC9A1 (solute carrier family 9 member A1)
- SLC25A52 (solute carrier family 25 member 52)
- MOB3A (MOB kinase activator 3A)
- RIN3 (Ras and Rab interactor 3)
- SLC35C1 (solute carrier family 35 member C1)
- DUSP5 (dual specificity phosphatase 5)
- MSANTD3 (Myb/SANT DNA binding domain containing 3)
- ZNF740 (zinc finger protein 740)
- MOCS2 (molybdenum cofactor synthesis 2)
- MKRN3 (makorin ring finger protein 3)
- ZBTB41 (zinc finger and BTB domain containing 41)
- CPA4 (carboxypeptidase A4)
- APOB (apolipoprotein B)
- LRP6 (LDL receptor related protein 6)
- DBF4 (DBF4-CDC7 kinase regulatory subunit)
- ING2 (inhibitor of growth family member 2)
- AP4S1 (adaptor related protein complex 4 subunit sigma 1)
- DNAH6 (dynein axonemal heavy chain 6)
- DOT1L (DOT1 like histone lysine methyltransferase)
- LYPD3 (LY6/PLAUR domain containing 3)
- PCMTD1 (protein-L-isoaspartate (D-aspartate) O-methyltransferase domain containing 1)
- LRR1 (leucine rich repeat protein 1)
- DCAF5 (DDB1 and CUL4 associated factor 5)
- PYGM (glycogen phosphorylase, muscle associated)
- TXNDC16 (thioredoxin domain containing 16)
- ENDOV (endonuclease V)
- WDR35 (WD repeat domain 35)
- ZNF354A (zinc finger protein 354A)
